Gene set: LJP008 A549 24H-LY2603618-10
Species: Homo sapiens
Database: Enrichr library LINCS L1000 Chem Pert
Set type: genes differentially expressed after treatment with a drug or compound
Resource: https://clue.io/

Up-regulated or higher (50):
ACAT2, ALDOC, AREG, CDKN1A, CHI3L1, CYP51A1, DDB2, DDX10, DHCR7, DUSP1, DUSP14, EPHA2, FAS, FDFT1, FDXR, GADD45A, H2AC6, H2BC12, H2BC12L, H2BC5, HMGCS1, IDI1, IL6, INPP1, INSIG1,
ITGA3, KRT14, KRT17, LDLR, MSMO1, NEU1, NSDHL, NXN, PHLDA2, PMAIP1, PTGS2, RND3, S100A2, SCD, SESN1, SFRP1, SLC2A6, SLC38A1, SQLE, TPM2, TRIM22, TSC22D3, TUSC3, ZMAT3, ZNF185

Down-regulated or lower (47):
- CHEK1 (checkpoint kinase 1)
- ZWINT (ZW10 interacting kinetochore protein)
- MARCKS (myristoylated alanine rich protein kinase C substrate)
- TNFSF10 (TNF superfamily member 10)
- CCNF (cyclin F)
- SRC (SRC proto-oncogene, non-receptor tyrosine kinase)
- MCM4 (minichromosome maintenance complex component 4)
- MCM5 (minichromosome maintenance complex component 5)
- RHOBTB3 (Rho related BTB domain containing 3)
- DHFR (dihydrofolate reductase)
- CENPU (centromere protein U)
- GALNT6 (polypeptide N-acetylgalactosaminyltransferase 6)
- NCAPG (non-SMC condensin I complex subunit G)
- GINS2 (GINS complex subunit 2)
- CDC6 (cell division cycle 6)
- IFI44L (interferon induced protein 44 like)
- RFC3 (replication factor C subunit 3)
- RFC2 (replication factor C subunit 2)
- AKR1C3 (aldo-keto reductase family 1 member C3)
- CCNA2 (cyclin A2)
- ADD3 (adducin 3)
- CKLF (chemokine like factor)
- HAT1 (histone acetyltransferase 1)
- TMPO (thymopoietin)
- NEIL3 (nei like DNA glycosylase 3)
- DTL (denticleless E3 ubiquitin protein ligase adapter)
- CBR3 (carbonyl reductase 3)
- CDK1 (cyclin dependent kinase 1)
- RFC4 (replication factor C subunit 4)
- CDC25A (cell division cycle 25A)
- IQGAP2 (IQ motif containing GTPase activating protein 2)
- POLE2 (DNA polymerase epsilon 2, accessory subunit)
- IFIT1 (interferon induced protein with tetratricopeptide repeats 1)
- VAV3 (vav guanine nucleotide exchange factor 3)
- CDCA4 (cell division cycle associated 4)
- VRK1 (VRK serine/threonine kinase 1)
- FEN1 (flap structure-specific endonuclease 1)
- HMGB2 (high mobility group box 2)
- ZWILCH (zwilch kinetochore protein)
- MAD2L1 (mitotic arrest deficient 2 like 1)
- TIMP3 (TIMP metallopeptidase inhibitor 3)
- MCM10 (minichromosome maintenance 10 replication initiation factor)
- MYBL2 (MYB proto-oncogene like 2)
- PBK (PDZ binding kinase)
- AURKB (aurora kinase B)
- HLTF (helicase like transcription factor)
- LAPTM4B (lysosomal protein transmembrane 4 beta)
